Organism: Homo sapiens
Source: Harmonizome dataset NIBR DRUG-seq U2OS MoA Box Gene Expression Profiles
Set type: drug perturbation
Association: gene-drug perturbation associations by differential expression of gene following drug perturbation
Measurement: gene expression by RNA-seq

Increased expression (15):
- DDIT4 (DNA damage inducible transcript 4)
- TMSB10 (thymosin beta 10)
- HSPB1 (heat shock protein family B (small) member 1)
- GAPDH (glyceraldehyde-3-phosphate dehydrogenase)
- S100A6 (S100 calcium binding protein A6)
- BLVRB (biliverdin reductase B)
- RPL37 (ribosomal protein L37)
- PHGDH (phosphoglycerate dehydrogenase)
- KRT17 (keratin 17)
- MDK (midkine)
- MAGED2 (MAGE family member D2)
- RPS15 (ribosomal protein S15)
- FTL (ferritin light chain)
- RPL41 (ribosomal protein L41)
- RPL37A (ribosomal protein L37a)

Decreased expression (6):
RXYLT1, SAV1, PFDN1, NFKBIA, CHCHD4, COTL1

Set: AC-74-BQ48_10uM
Dose=10uM, 4-[5-[4-(N'-benzoylcarbamimidoyl)phenoxy]pentoxy]-3-methoxy-N,N-di(propan-2-yl)benzamide, Non-Steroidal Antiinflammatory Drugs;Leukotriene BLT (LTB4) Antagonists;Leukotriene Antagonists targeting LTB4R (Novartis, 67780433)
Link: https://pubchem.ncbi.nlm.nih.gov/compound/67780433
